# Canertinib

Organism: Homo sapiens
Source: Enrichr library LINCS L1000 Chem Pert Consensus Sigs
Set type: genes differentially expressed after treatment with a drug or compound
Resource: https://maayanlab.cloud/sigcom-lincs/#/Download

Up-regulated or higher (243):
SLC25A13, GLUL, SEPHS2, SLC38A2, SLC7A11, FTH1, ORAI3, PLPP3, HNMT, UCP2, ALDH1L1, HMOX1, SLC7A8, MUC1, CTSA, PRR4, CHAC1, MECOM, PHGDH, HK2, SEL1L3, CXCL14, PLTP, HSPA1A, IPO13,
CASP7, FA2H, CXCL5, CBS, ATF3, PIM2, ATP6V1C1, VAMP8, FRAT2, C1R, HSPA2, OLFML3, BCAS1, CYREN, BAG1, KEAP1, SLC7A5, DDIT3, DDIT4, ATF4, HSPA4, TPP1, SKAP2, PPM1H, OLFML2A,
DNAJA3, OSR2, CNDP2, SULT1A1, CAST, EIF4EBP2, XPOT, PLLP, HEXB, TXNRD1, HTATIP2, EIF5, PRODH, SPINT2, MAPKAPK5, EEIG1, ADIRF, PIP5K1B, SEMA5A, TMT1A, ID1, EPCAM, CAPN1, EMP2, SERINC5,
PLP1, EMX2, TOB1, TECR, LY6E, CYP26A1, MXRA8, MUC4, CBR1, BMP7, FBXO9, ERAP1, CA2, FKBP4, ATP2A3, TP53, COPS7A, PLEKHA5, ETFB, PSAT1, HOXB7, ANXA11, MAFB, MAP2K6, TST,
CYP1B1, SLC3A2, ACKR3, FXYD3, MID1IP1, PSMB8, HSPA6, PYCARD, TBX2, AKR1B10, EPHX1, DENND1B, NUPR1, ANXA4, RNF187, RAB9A, GPRC5B, AVPI1, CD40, TCN1, TRIM29, KAZN, NOTCH3, PLEKHB1, AMDHD2,
CHN1, HSD11B2, ZC3HAV1, MRS2, NTS, SLC1A5, QPRT, RHOBTB3, DMBT1, TSC22D3, CPT1A, AQP3, ALDH3A1, AKR1C2, SLC7A7, APOL2, KYNU, EEF1A2, PRR13, PPFIBP2, CRISPLD2, NQO1, TENT5A, BLVRB, GPNMB,
LEF1, ABCC5, ALDOC, FCGBP, NRCAM, TP63, SREBF1, C1S, SCD, PSAP, PIK3C2B, NFKBIA, ERP29, GPM6B, ASS1, VDAC1, AKR1C3, HILPDA, RXRA, FDFT1, PLIN2, ZMYND8, SLC39A8, APOL1, PSMB9,
S100P, NVL, CBR3, DNAJB1, IVNS1ABP, C2CD5, GALNT12, VEGFA, AKR1C1, PBLD, RETREG1, PPT1, ARNT2, SPINK1, TAPBPL, GPX2, PTPN6, SLC6A8, GNPDA1, PIK3IP1, NEU1, MSRB1, ADM, PSMD11, DNAJC12,
GSR, DDB2, BTG1, RNASET2, TM9SF3, CEBPB, TOR3A, VWA5A, HSPB1, PIR, MUC2, PCK2, ABHD4, CA12, SCPEP1, MICU1, SLC30A1, MTHFD2, MX2, ATP6V1A, ATG3, BCL2L13, SLC7A1, ABCG2, XBP1,
ELF3, INSIG1, GDF15, ZW10, LAGE3, HERPUD1, IMPA2, FZD5, SQSTM1, ASNS, HEY1, CARMIL1, CTSK, DEFB1, MMP11, PRUNE2, KRT13, SCNN1A

Down-regulated or lower (248):
CAP1, SEC23A, NR2F1, AREG, SMAD7, DUSP6, THBS1, FJX1, TGFB1I1, HBEGF, VIM, ATP8A1, LRRC17, CYTH1, SEMA3C, FILIP1L, TUBA1A, DKK1, FHL1, RGS4, ARHGAP29, DLK1, KLK2, TCF4, LTF,
CD200, GOLT1B, SOX9, TMSB15A, PRSS3, MACF1, ANXA3, PTGIS, PHLDA1, EREG, GPRC5A, TCL1A, NRP1, SPARCL1, MALL, NT5E, CAVIN2, FN1, TLE4, KIF20A, TRIB1, MYC, IL6ST, COL4A5, EFEMP1,
CEP170, CD151, HOPX, KCTD12, COL14A1, GSDME, GPX3, KLF7, FBN2, PDLIM3, TCF21, LIPG, DMD, TNS1, C7, ADGRL2, WWTR1, EFNB2, CLIC3, SMURF2, CDC42EP3, PEG10, DPYSL3, UBE2N, SPRY4,
MEX3D, SPEG, CCL20, PLAT, ALDH1A3, PHLDA2, SFRP1, LTBP2, CRIM1, NR3C1, MEX3C, FERMT2, PPP2R5C, S100A2, DES, KANK1, TUBB2A, VEGFC, AKAP12, NOTCH2, F3, SSR3, SEC61G, CD9, ZNF22,
MMP9, SMTN, SMS, PEG3, EGR1, CRLF1, BDNF, PLN, SDC2, MT1E, SRPX, KRT18, COL4A6, ID4, STX1A, PLAUR, PTN, PLEK2, COL4A3, LIF, RPL36, PXDN, MXRA7, GAL, DUSP4,
CNN3, SOX11, RELN, BCHE, NAA15, POLR2L, CCN2, TUBB4B, FABP7, NMT2, CCN1, ZEB1, ARMCX2, IPO5, PTPN12, SERPINB2, CDH2, KRT23, RBP4, PAGE4, FOSB, F12, ADGRF5, CCL19, SNX7,
SNRPD2, DCK, SIRT3, SPRY2, ACOT9, FBLN5, POLR2I, EGR3, IER3, BIRC5, UGCG, GEM, SERPINB7, PCP4, EPHA2, GNG11, TAGLN, SORL1, TM4SF1, CHRDL1, LAMA3, GNAI1, ITGA3, IFITM3, CCND2,
CST6, TPM2, TUBB6, ELK3, GLS, SORBS2, RGS5, SERPINE2, RFTN1, EGR2, LTA4H, LMO3, DUSP5, GRK5, NPY, TBX3, PNMA2, IL11, INPP4B, SPON1, FBXL2, ALB, F2R, FXYD5, LGALS1,
TUT4, PLAGL1, CCND1, SACS, TFPI2, SPARC, AMIGO2, CTNNAL1, PDGFC, IFITM2, KRT7, ENC1, LAMC2, TIMP1, TNC, POSTN, DCBLD2, PDLIM7, TGM2, MICAL2, ZBED2, BACH2, ADGRA3, KLF10, F2RL1,
CD52, CAV1, ARHGDIB, INHBA, LRRC40, SEMA3A, FAM3C, AXL, TSPAN5, EMP1, FOSL1, ADAM19, MYH11, OGN, G0S2, NFIB, RBP1, THBS2, AKT3, NT5DC2, GNAS, MGP, FSTL1
